Gene set: ABHD2
Species: Homo sapiens
Database: Harmonizome dataset CM4AI KOLF21J CRISPRi Gene Perturbation Atlas
Description: abhydrolase domain containing 2. This gene encodes a protein containing an alpha/beta hydrolase fold, which is a catalytic domain found in a very wide range of enzymes. The function of this protein has not been determined. Alternative splicing of this gene results in two transcript variants encoding the same protein. [provided by RefSeq, Jul 2008] (NCBI Entrez Gene Database, 11057)
Set type: gene perturbation
Association: gene-gene perturbation associations by differential expression of gene A following perturbation of gene B
Measurement: gene expression by RNA-seq

Increased expression (261):
ZMYND10, LAIR1, MYCBPAP, C2, FNDC7, CAGE1, BTK, HCK, AHSG, ABCA10, MEOX2, ZNF285, RAB40A, AMIGO1, SYCP1, ERAS, SMIM22, RASA4B, TNFRSF18, MYH6, HIGD1B, B3GNT4, NPM2, NR4A3, IFI35,
IHO1, C1orf202, SLC17A6, LDHC, H2BC26, SCN1B, SHISAL2A, TAS2R19, CFAP119, LIPT2, NXPH4, SOX18, NPPC, PAX3, PKD1L1, IZUMO3, IGFL4, TAL2, PCDHB1, XTBD1, SPINK4, MUC6, PODNL1, GFRA3, TNFSF9,
DRICH1, DRP2, OR2AJ1, LCN10, LCN15, KCNE1, CD69, PRSS36, HBM, CD68, TRPC5OS, OSR2, OR2AG1, LRRC56, KCNJ9, AIPL1, SPX, ASGR2, GRIA2, MRPS34, DUXB, EPCIP, MLN, APOBEC3A, DOK2,
IMPG2, BHLHE41, ZNF705G, F3, SLC22A8, SDR16C5, CDKL1, DNAAF1, ROPN1B, THSD8, CSP2, CTXND1, SERTM2, CCDC187, SPMIP11, CCDC9B, PNMA8B, CES4A, OTOS, GDF6, LRRC72, PTPRC, SLC22A11, P2RY4, LAPTM5,
UPK3A, AGTR1, LURAP1L, SOX1, IL11RA, FGF21, TMIE, VIT, LRRC71, TIMD4, OOSP1, PRR4, TBX6, SH3TC1, SH3TC2, ZNF575, MSX2, TNFRSF19, FAM167A, CD177, HPX, CEBPA, CST1, TNR, ADGRA1,
GSTT2B, PIH1D2, BTNL2, CPSF4L, DCLK2, RGS11, RSAD2, PRSS57, CSPG4, KPNA7, HSF4, LYSMD4, COL11A2, GP1BB, TMEM102, CCDC152, AKR1B15, ADAMDEC1, KLF1, ABCB1, CD200R1, AMN, CSDC2, TRIM7, ROS1,
DKK1, C22orf31, BTG4, GOLGA8K, KLK3, KLK5, SLC52A1, CPA2, TRIM50, SNX31, CRHR1, PLEKHN1, TEX19, PPP1R14C, KIFC2, GTF2A1L, ITGA8, PLGLB2, BIN2, ADRA1D, LEP, PF4V1, CCDC83, BTBD19, FGF6,
CYP4B1, FXYD2, NEUROD4, AGBL1, KCNK15, PLA2G10, OR56B1, PATE1, ITIH6, TMIGD3, TTC36, SDSL, IFI16, CARD6, ERP27, IL18R1, TP53INP2, RAVER1, PADI6, SFN, OXER1, SF3A1, AK1, CCDC43, CR2,
TSSK3, VILL, PLD6, BBIP1, UFSP1, ARL13B, MFAP3, HPRT1, TMEM160, LHCGR, KNSTRN, DBNDD2, ORAI2, NRIP2, IGSF23, ZNF280B, CHIC1, MED16, MRPL16, NEK8, PNPLA8, C11orf42, DAD1, POM121C, PRPF38B,
CHURC1, CXADR, EEF1G, TCEAL3, ZNF236, BAALC, ANKRD13C, FH, UBE2A, CYP39A1, BTBD7, EIF3L, B4GALT3, SMARCAD1, YDJC, ELOC, SERPING1, FAM114A2, JAKMIP2, USP20, DCAF1, SCN5A, DSE, AIP, HSF2BP,
CNN1, MYCL, MED14, RPS6KA4, MIMS2, EHD2, RELT, PCDHGA7, CNMD, AKR7A2, ZNF681

Decreased expression (122):
- SLC27A3 (solute carrier family 27 member 3)
- ZBTB47 (zinc finger and BTB domain containing 47)
- MAFF (MAF bZIP transcription factor F)
- LRRC37A (leucine rich repeat containing 37A)
- DUSP2 (dual specificity phosphatase 2)
- C9orf153 (chromosome 9 open reading frame 153)
- JUNB (JunB proto-oncogene, AP-1 transcription factor subunit)
- SH2D4B (SH2 domain containing 4B)
- MMP21 (matrix metallopeptidase 21)
- VWA5A (von Willebrand factor A domain containing 5A)
- PPP2R5B (protein phosphatase 2 regulatory subunit B'beta)
- PKIA (cAMP-dependent protein kinase inhibitor alpha)
- SLC5A4 (solute carrier family 5 member 4)
- NLRC4 (NLR family CARD domain containing 4)
- KLHL34 (kelch like family member 34)
- ECE2 (endothelin converting enzyme 2)
- KLRG1 (killer cell lectin like receptor G1)
- NME5 (NME/NM23 family member 5)
- OPRL1 (opioid related nociceptin receptor 1)
- MAFA (MAF bZIP transcription factor A)
- MMP28 (matrix metallopeptidase 28)
- PADI2 (peptidyl arginine deiminase 2)
- METTL24 (methyltransferase like 24)
- SAP25 (Sin3A associated protein 25)
- NCCRP1 (NCCRP1, F-box associated domain containing)
- PRR5L (proline rich 5 like)
- PCDHB16 (protocadherin beta 16)
- FAM43A (family with sequence similarity 43 member A)
- LOC112694756 (uncharaterized LOC112694756)
- TRPA1 (transient receptor potential cation channel subfamily A member 1)
- KLF4 (KLF transcription factor 4)
- GPR33 (G protein-coupled receptor 33)
- FKBP6 (FKBP prolyl isomerase family member 6 (inactive))
- MISP3 (MISP family member 3)
- HFE (homeostatic iron regulator)
- RHEX (regulator of hemoglobinization and erythroid cell expansion)
- PVALEF (parvalbumin like EF-hand containing)
- SNAP91 (synaptosome associated protein 91)
- INSYN1 (inhibitory synaptic factor 1)
- PRSS33 (serine protease 33)
- LGR5 (leucine rich repeat containing G protein-coupled receptor 5)
- NPNT (nephronectin)
- TLR5 (toll like receptor 5)
- CYS1 (cystin 1)
- IRGM (immunity related GTPase M)
- TNS1-AS1 (TNS1 antisense RNA 1)
- PCDHA13 (protocadherin alpha 13)
- SLC9A2 (solute carrier family 9 member A2)
- UBE2QL1 (ubiquitin conjugating enzyme E2 QL1)
- KIF1C-AS1 (KIF1C antisense RNA 1)
- BMI1 (BMI1 proto-oncogene, polycomb ring finger)
- SMIM10L2A (small integral membrane protein 10 like 2A)
- CRB3 (crumbs cell polarity complex component 3)
- SLC35F4 (solute carrier family 35 member F4)
- NRG4 (neuregulin 4)
- RAF1 (Raf-1 proto-oncogene, serine/threonine kinase)
- PDE1C (phosphodiesterase 1C)
- SLC11A2 (solute carrier family 11 member 2)
- ANAPC13 (anaphase promoting complex subunit 13)
- HPS6 (HPS6 biogenesis of lysosomal organelles complex 2 subunit 3)
- RILPL1 (Rab interacting lysosomal protein like 1)
- SYNPO2 (synaptopodin 2)
- EEPD1 (endonuclease/exonuclease/phosphatase family domain containing 1)
- TMEM50A (transmembrane protein 50A)
- TRABD2A (TraB domain containing 2A)
- POU5F1B (POU class 5 homeobox 1B)
- EXOSC1 (exosome component 1)
- PRKAG2 (protein kinase AMP-activated non-catalytic subunit gamma 2)
- CYP2S1 (cytochrome P450 family 2 subfamily S member 1)
- LPAR2 (lysophosphatidic acid receptor 2)
- FEM1C (fem-1 homolog C)
- ERICH5 (glutamate rich 5)
- NPR1 (natriuretic peptide receptor 1)
- ERMARD (ER membrane associated RNA degradation)
- DPYSL4 (dihydropyrimidinase like 4)
- NHLH2 (nescient helix-loop-helix 2)
- CCNE1 (cyclin E1)
- MED24 (mediator complex subunit 24)
- ZC3H12B (zinc finger CCCH-type containing 12B)
- SNTB1 (syntrophin beta 1)
- RFC3 (replication factor C subunit 3)
- FGF12 (fibroblast growth factor 12)
- HEXIM1 (HEXIM P-TEFb complex subunit 1)
- LHFPL3 (LHFPL tetraspan subfamily member 3)
- ATP6AP1 (ATPase H+ transporting accessory protein 1)
- AKAP7 (A-kinase anchoring protein 7)
- BRD4 (bromodomain containing 4)
- CCDC39 (coiled-coil domain 39 molecular ruler complex subunit)
- MCM5 (minichromosome maintenance complex component 5)
- SPTLC3 (serine palmitoyltransferase long chain base subunit 3)
- ENO3 (enolase 3)
- ZNF112 (zinc finger protein 112)
- IDNK (IDNK gluconokinase)
- SUCLG2 (succinate-CoA ligase GDP-forming subunit beta)
- SMPD4 (sphingomyelin phosphodiesterase 4)
- TACR1 (tachykinin receptor 1)
- NUP37 (nucleoporin 37)
- ALG13 (ALG13 UDP-N-acetylglucosaminyltransferase subunit)
- BTBD9 (BTB domain containing 9)
- HERC2 (HECT and RLD domain containing E3 ubiquitin protein ligase 2)
- DOCK5 (dedicator of cytokinesis 5)
- TWIST2 (twist family bHLH transcription factor 2)
- ADGRB1 (adhesion G protein-coupled receptor B1)
- ZBED5 (zinc finger BED-type containing 5)
- ADSL (adenylosuccinate lyase)
- TMEM269 (transmembrane protein 269)
- GGA3 (golgi associated, gamma adaptin ear containing, ARF binding protein 3)
- NIT1 (nitrilase 1)
- CNOT4 (CCR4-NOT transcription complex subunit 4)
- SLC38A9 (solute carrier family 38 member 9)
- E2F2 (E2F transcription factor 2)
- GTF3C1 (general transcription factor IIIC subunit 1)
- TTYH3 (tweety family member 3)
- BCLAF3 (BCLAF1 and THRAP3 family member 3)
- MRPL35 (mitochondrial ribosomal protein L35)
- CTDSPL2 (CTD small phosphatase like 2)
- CEP192 (centrosomal protein 192)
- HEMK1 (HemK methyltransferase 1, mitochondrial release factors N(5)-glutamine)
- TSPOAP1 (TSPO associated protein 1)
- NDRG3 (NDRG family member 3)
- DHX29 (DExH-box helicase 29)
- PRKG1 (protein kinase cGMP-dependent 1)
